Organism: Homo sapiens
Source: Enrichr library RNAseq Automatic GEO Signatures Human
Set type: genes differentially expressed between conditions of a GEO RNA-seq study

Up-regulated or higher (250):
ABHD11 AC006014.7 ACSL6 ACTR3C ACY3 ADAM12 ADAMTS14 ADAMTS2 ADAP1 ADGRG1 AFMID AGMAT ANO9 AP1S1 APLN AREG ARHGAP8 ARHGEF5 ARSL ASCL2 AXIN2 B3GNT3 BAIAP2L1 BAMBI BBLN
BCAN BNIP3P17 BRI3 C10orf95 C1orf116 C1QTNF5 C1QTNF6 C2CD4A C6orf132 C9orf50 CA9 CADPS CAPN8 CASK CASP6 CBX2 CCL24 CCL3L3 CDC6 CDCP1 CELSR1 CEMIP CGREF1 CHDH CHI3L1
CHMP4C CHPF CIMIP2C CLDN1 CLDN3 CNKSR1 COL10A1 COL11A1 COL1A1 CPNE7 CRIPTO CTAGE15 CTAGE8 CTHRC1 CXCL1 CYP2B6 DACH1 DCTPP1 DPEP1 DRD2 EBP ENTPD7 EPS8L1 EREG ESM1
ETV4 EVA1A FBP2 FDPS FERMT1 FGFR4 FOXA3 FOXQ1 FUT3 FUT6 GALNT4 GALNT6 GDF15 GJB1 GNPNAT1 GPR35 GPRC5A GRB7 GRHL2 GRIN2B GRIN2D GTF2IRD1 HNF1A HOXB8 ICA1
IL1RN IL20RA IL22RA1 INHBA INSIG1 IQANK1 JPH1 JTB KCNE3 KCNN4 KIF12 KIF26B KLK10 KLK6 KRT18 KRT23 KRTAP5-1 LAD1 LAMC2 LARGE2 LEMD1 LINC03040 LRATD2 MACC1 MAL2
MAPK15 MAT1A MBOAT2 MEX3A MOGAT3 MRPS31P5 MSH5 MSMO1 MST1R MT-ND4L NEBL NECTIN4 NFE2L3 NIPAL2 NME1 NOTUM OCLN OLFM4 OSBPL3 PAQR4 PARD6B PCSK9 PDX1 PHLDA2 PKP3
PLCB4 PLEK2 PLEKHS1 PODNL1 PODXL2 POU5F1B PROM1 PRR36 PRR7 PRSS33 PTCH2 PTRH1 PVRIG2P PYCR1 RAB15 RAB25 RAB4B-EGLN2 RBBP8NL REEP6 REG4 RHPN1 RNF43 RP1-21O18.3 RP11-196G11.1 RP11-290H9.2
RP11-330H6.5 RP11-395L14.13 RP11-466P24.5 RP5-1187M17.10 RPL23A S100A11 SACK1A SACK1H SEL1L3 SH3BGRL3 SH3TC2 SHH SIM2 SLC12A2 SLC12A8 SLC17A9 SLC1A5 SLC25A10 SLC26A6 SLC30A7 SLC38A5 SLC39A11 SLC4A11 SLC52A2 SLC67A1
SLC6A14 SLC7A11 SNTB1 SOX14 SOX4 SOX9 SP5 SP6 SPATA33 SPINK1 SPTBN5 SQLE SRMS STARD4 STRA6 SULT1C2 SULT2B1 SUSD1 SYT7 TARBP1 TBC1D2 TECRP1 TEDC2 TESC TGFBI
TMC7 TMEM150B TMEM176A TMEM238 TMEM41B TMEM74B TMSB4X TNFRSF6B TNNI3 TNS4 TONSL TRIB3 TRIM29 TRIM59 TSPAN13 UGGT2 UHRF1 VIL1 VSNL1 VWA2 XIAP XRCC2 YIPF2 ZBTB45P1 ZNF587

Down-regulated or lower (250):
MYH11, KANK2, SNRPN, PTGS1, ACTA2, MYOM1, MT1X, NPTXR, DCLK1, ABI3BP, NCS1, MSRB3, RAB6B, SGCA, HLF, NRP2, ARL4D, RBPMS2, KCNIP3, GFRA1, HIF3A, AHNAK2, CTB-133G6.1, FILIP1, PRUNE2,
ALPK3, MASP1, TUBB2B, PLP1, TSPYL2, CLCA4, RGMA, SLC1A7, DNAJB5, JCAD, LPP, BMERB1, SH3BGR, C22orf23, CYS1, TUBB6, TENT5B, RBFOX3, PNCK, NTSR1, MAB21L2, TNS1, ARMCX1, TMOD1, CBX7,
CASQ2, IGFBP5, SMARCA5, CPXM2, ACTN1, SLC25A4, DMD, PDZD4, JPH2, GRIK3, SHISAL1, GRIK5, NPTX1, SERPINA3, CHRDL2, RNF150, ATP1A2, DNM1P51, RAB23, NRXN3, WWTR1, MRGPRF, CTXN1, GLI3, RAMP1,
PYGM, MEIS1, PHC1P1, CPED1, PALLD, WNT9A, CCDC136, FERMT2, MAMDC2, DPYSL3, CDON, PDK4, PDZRN4, APBB1, MPZ, PPP1R12B, CCDC9B, MPDZ, LDB3, GNAO1, PSD, SYNGR1, IGSF9B, JCHAIN, TGFBR3,
DPT, CACNA2D1, NEFM, HSPB8, CA7, DDR2, ANK2, LMOD1, SORCS1, SPARCL1, NIBAN1, ARHGEF25, CSPG4, MAP1A, CACNG7, ITGB3, PDE2A, IRAG1, AQP7P5, DMPK, CADM3, ANGPTL1, SLC8A1, SLC8A2, KCNN3,
MYOCD, KIF5A, AKT3, CNN1, SMYD1, ARHGEF26, PEG3, ARHGAP10, IGHA1, ADCYAP1R1, TSHZ3, TUBA1A, TSPAN18, MAPK4, TCEAL2, SALL2, AC240274.1, VCL, SYNM, NBPF14, MYLK, POPDC2, CCDC69, KCNA5, BTG2,
SYNPO2, RGS5, ITGA5, CAP2, DTNA, SEMA3E, FLNA, FBXO32, HSPB7, NCAM1, KLHDC8B, PRIMA1, KLF10, PGR, WSCD2, ACTG2, TPM2, PLEKHO1, ITPR1, RASL12, HAND2, MAP6, PI16, PGM5, AQP8,
KCNMA1, LMO3, CADM4, MYL9, NTN1, TAGLN, NMRK2, CLMP, PDLIM7, PER1, CACNA1C, SOBP, SVIL, OTOP2, FMN2, AMOTL1, PRICKLE2, KIF1A, PRPH, MORN5, FNBP1, NXPH3, CAND2, L1CAM, ATRNL1,
SCN7A, PDLIM4, TGFB1I1, CSRP1, CNTN2, SFRP5, SYNC, OLFML2A, NBPF19, ATP2B4, NGB, ZEB1, FHL1, HDAC4, FOXF1, EPHA6, BEST4, REEP1, THBS4, EBF4, CAV1, GALNT17, SETBP1, MT1JP, SHISA3,
GPM6A, PDLIM3, TSPAN11, TUB, SORBS1, SLC2A4, SPEG, JAM3, FAXDC2, CHRM2, ASB2, LIMS2, NBEA, FLNC, DPP6, ZBTB16, HAND1, TACR2, MYOC, FXYD6, COL21A1, MOCS1, SORBS2, CTD-2135J3.4, CORO6

Gene set: Validation Circhipk3 Upregulated Promoting GSE116589 1
Study: GSE116589
